LJP005 PC3 24H-radicicol-1.11
Homo sapiens, Enrichr library LINCS L1000 Chem Pert

Set type: genes differentially expressed after treatment with a drug or compound
Resource: https://clue.io/

Up-regulated or higher (38):
- HSPH1 (heat shock protein family H (Hsp110) member 1)
- ACKR1 (atypical chemokine receptor 1 (Duffy blood group))
- OLFM1 (olfactomedin 1)
- CCR7 (C-C motif chemokine receptor 7)
- CRISPLD2 (cysteine rich secretory protein LCCL domain containing 2)
- CPVL (carboxypeptidase vitellogenic like)
- PENK (proenkephalin)
- FCGBP (Fc gamma binding protein)
- GAS6 (growth arrest specific 6)
- DLC1 (DLC1 Rho GTPase activating protein)
- DNAJC6 (DnaJ heat shock protein family (Hsp40) member C6)
- ADGRA3 (adhesion G protein-coupled receptor A3)
- SORL1 (sortilin related receptor 1)
- DDIT4 (DNA damage inducible transcript 4)
- ABCC5 (ATP binding cassette subfamily C member 5)
- CNOT4 (CCR4-NOT transcription complex subunit 4)
- BCL2 (BCL2 apoptosis regulator)
- LEF1 (lymphoid enhancer binding factor 1)
- MATN2 (matrilin 2)
- HSPA1A (heat shock protein family A (Hsp70) member 1A)
- NKX2-1 (NK2 homeobox 1)
- GPER1 (G protein-coupled estrogen receptor 1)
- COLGALT2 (collagen beta(1-O)galactosyltransferase 2)
- TIMP3 (TIMP metallopeptidase inhibitor 3)
- CDK6 (cyclin dependent kinase 6)
- TFRC (transferrin receptor)
- TSPYL5 (TSPY like 5)
- JAM3 (junctional adhesion molecule 3)
- ITM2A (integral membrane protein 2A)
- SRPX (sushi repeat containing protein X-linked)
- HSPA8 (heat shock protein family A (Hsp70) member 8)
- EPHA3 (EPH receptor A3)
- TENT5A (terminal nucleotidyltransferase 5A)
- SLC39A14 (solute carrier family 39 member 14)
- FLRT2 (fibronectin leucine rich transmembrane protein 2)
- TP53 (tumor protein p53)
- LAPTM4B (lysosomal protein transmembrane 4 beta)
- CADM1 (cell adhesion molecule 1)

Down-regulated or lower (58):
ACAT2, ALDH3A2, AMIGO2, ANO1, ARL4C, ARNT2, ASPH, AZGP1, CD24, CDK1, CP, CTBP2, CXADR, DDB2, DUSP6, E2F2, EHF, EREG, ETV1, FABP4, FXYD3, GINS1, H1-0, H1-10, HES1,
HMGA2, HNMT, IFI6, IFIT1, JAG1, LSM5, MDK, MSLN, MTMR11, OSBPL10, OSBPL8, PBX1, PCLAF, PCNA, PEG10, PLAU, PLPP2, POLD4, RIN2, RNASE4, S100A2, SERPINB5, SH3BGRL, SOX9, TCIM,
TMEM14A, TMEM158, TMSB15A, TNFRSF21, TOP2A, TRIM22, UBE2C, VEGFA
